Set: TBK1 KNOCKDOWN HUMAN GSE17643 SAMPLE 1890
Species: Homo sapiens
Database: KEA3, kinase perturbations GEO library
Content: genes that change after a single kinase is perturbed (GEO study)

Genes (271):
KRT6B, GNAI3, MKNK2, KCTD5, ACTB, RPL10A, EIF5A, SNHG32, SNHG17, RLIM, EIF4A2, ADAM15, SETP4, CEBPB, HLA-E, MT1F, EEF1A1, PABPC1, GANAB, RPS3A, NAP1L1, CPNE3, H3-3B, HNRNPR, LSM4,
PPA1, NUTF2, SLC38A2, RDX, RTN4, FLNA, MT2A, XPOT, TMEM14B, RPS7, RPL37, CTCFL, DPM1, SEPHS2, RPL37A, KRT6A, ZYX, CCNC, KRT7, PSAT1, PABPC3, GARS1, UBC, EIF4H, TRIB3,
HSPA9, DUSP1, HNRNPAB, ADSL, PA2G4, RPL9, YTHDF2, EEF1B2, TARS1, COASY, RAD23A, RPN2, TOMM20, ZNF146, G3BP1, SRSF4, STK24, CDCA4, ASS1, LGALS3, YWHAE, EEF1G, SEPTIN2, TCEA1, EIF2S3,
RPL5, ZC3H15, NOLC1, RPS19, HUWE1, RPS3, RAN, SEC61G, MAP1LC3B, KPNA2, KDELR1, ARPC1A, CLDN7, CANX, RND3, HNRNPA1P10, NACA, ANP32B, IER2, ATF3, C6orf62, PSMA7, BLMH, GNAS, PKP3,
BLOC1S5, RACK1, CSDE1, EIF3A, YWHAB, RPL6, ARPC2, PTGES3, RPL13AP6, PMEPA1, STT3A, HNRNPU, IGF2BP2, ITCH, MRPS33, CSNK2A1, ITGB4, CLNS1A, UBE2D2, MFN2, BLTP2, TMBIM6, RPS8, U2AF1, GNAI2,
KPNA6, MT1G, RPS2, MT1HL1, RRM2, ATP5F1B, RPL13A, GLUL, DKC1, EEF2, CRK, PLEC, NUCLEOLIN, NBPF20, SCD, DCXR, RPLP0, PXN, NONO, SYNCRIP, YWHAZ, TPT1, HMGN1, RPL8, DDIT4,
GAPDH, TCOF1, RPS6, RPL21, ATF4, EIF6, IMPDH2, PPCS, COL17A1, AHNAK, ZWINT, PRPF40A, CCT6A, MRPL35, IER3, RPS4X, MOCOS, SRPRA, MRTO4, SNRPB2, MT1H, EIF3D, CBFB, SSRP1, SRSF3,
RPSA, CNBP, HNRNPL, BZW1, FAM120A, PNRC2, HMGB1, EPRS1, DDB1, FASN, SRSF2, ASNS, TNFRSF12A, FN1, RPS16, H1-0, PKM, PSAP, RPL23, IARS1, ODC1, RPL27, SLC7A5, ATIC, FKBP5,
BTF3, SOWAHC, RPL3, CCNI, SAT1, YBX3, APLP2, MYC, TXNL1, SUCLG1, SERPINE2, CPNE1, TXNIP, SEC61A1, GJA1, ETF1, STOM, SLC6A8, ATP5F1E, ATP6AP2, MCM3, DDX21, CAPNS1, NAP1L4, RPL18AP3,
RPL12, RPL11, KPNB1, SERBP1, THBS1, GNL3, CTNNB1, FOLR1, SLC3A2, HSPA5, PALLD, KRT17, H1-10, KRT5, SNRPF, HMGB2, MT1X, SCRN1, PCBP2, EGR1, EIF1, GTF2H3, TOP1, HNRNPA0, EIF3E,
UBE2C, UPP1, H4C3, RPL14, YBX1, PPP1CA, NDRG1, NDUFA13, HNRNPF, HNRNPC, SET, GLO1, RPS5, ADAR, LOC100505584, GNPDA1, GADD45A, MT1E, CLINT1, CCND2, SINHCAF
